Organism: Homo sapiens
Source: Enrichr library LINCS L1000 Chem Pert
Set type: genes differentially expressed after treatment with a drug or compound
Resource: https://clue.io/

Up-regulated or higher (28):
ACKR3, ALDH2, BAG3, CORO1B, COX7A1, DST, GABRP, GPER1, H1-0, IGF2BP2, MINDY1, MMP12, MT1E, MT1F, MT1G, MT1H, MT1HL1, MT1X, NDRG2, RBPMS, RFX5, SCGB1D2, SERPINA5, SOCS2, SORBS1,
THBD, TRAM2, UCP2

Down-regulated or lower (39):
- ALCAM (activated leukocyte cell adhesion molecule)
- JUNB (JunB proto-oncogene, AP-1 transcription factor subunit)
- HSPA8 (heat shock protein family A (Hsp70) member 8)
- CDKN3 (cyclin dependent kinase inhibitor 3)
- CHST11 (carbohydrate sulfotransferase 11)
- ODC1 (ornithine decarboxylase 1)
- NMU (neuromedin U)
- LRRC17 (leucine rich repeat containing 17)
- SERPINE2 (serpin family E member 2)
- PNMA2 (PNMA family member 2)
- TNFAIP6 (TNF alpha induced protein 6)
- CD69 (CD69 molecule)
- IFI44L (interferon induced protein 44 like)
- ME2 (malic enzyme 2)
- EGFR (epidermal growth factor receptor)
- LUM (lumican)
- AREG (amphiregulin)
- S100A2 (S100 calcium binding protein A2)
- TCFL5 (transcription factor like 5)
- INPP4B (inositol polyphosphate-4-phosphatase type II B)
- FAS (Fas cell surface death receptor)
- NBL1 (NBL1, DAN family BMP antagonist)
- GPRC5A (G protein-coupled receptor class C group 5 member A)
- ITGBL1 (integrin subunit beta like 1)
- RANBP1 (RAN binding protein 1)
- ENC1 (ectodermal-neural cortex 1)
- LDHB (lactate dehydrogenase B)
- CST7 (cystatin F)
- RHOBTB3 (Rho related BTB domain containing 3)
- FSTL1 (follistatin like 1)
- TAGLN (transgelin)
- FLRT2 (fibronectin leucine rich transmembrane protein 2)
- SLC7A11 (solute carrier family 7 member 11)
- DCN (decorin)
- PLAT (plasminogen activator, tissue type)
- SLC14A1 (solute carrier family 14 member 1 (Kidd blood group))
- FABP5 (fatty acid binding protein 5)
- PPARG (peroxisome proliferator activated receptor gamma)
- TSPAN13 (tetraspanin 13)

Gene set: LJP005 MCF7 24H-PD-0325901-10
